Organism: Homo sapiens
Source: Harmonizome dataset LINCS L1000 CMAP CRISPR Knockout Consensus Signatures
Set type: gene perturbation
Association: gene-gene associations by differential expression of gene A following perturbation of gene B
Measurement: gene expression by L1000 assay

Increased expression (250):
IFI27, ISG15, IFIT1, DEFB1, ANXA1, MX1, COL15A1, FABP4, CXCL14, MTUS1, C14orf132, RGS5, PDGFRL, SRPX, ADIRF, IFI44L, CSRP2, ARHGAP29, MAFB, CD93, GRB7, SYNM, CHRDL1, HMGCS1, AKAP12,
LMO2, TSPAN8, CFH, ITIH5, SPINK1, STC1, COL14A1, ZNF395, PLAT, PALMD, ALDH1A3, MGLL, CHN1, IFI44, CDH5, CYP1B1, NFIB, HERC6, PLAAT4, OSR2, ASPN, GULP1, OGN, MYO1C, CSGALNACT1,
RGCC, VWF, MCAM, AHNAK2, ADGRL4, TUBB2A, ADO, C3, ANPEP, HSPA2, IL1R1, IGF1, TFPI, CAV1, AHNAK, ADH1B, PLLP, OAS3, APOD, WWTR1, XPO7, MECOM, MYBPC1, IFIT3, TGFA,
TCIM, MEIS1, STAT1, GOLM1, MX2, MXRA5, CLGN, LIMCH1, ALDOB, MPDZ, SFRP1, MFAP5, STK39, SGCE, NT5E, JAK1, EMCN, BHLHE41, DAXX, SPOCK1, IGF2BP3, ELK3, SASH1, FABP5, GAS1,
OLFM1, CNN3, SLC16A5, TMC5, F2RL1, SMC1A, RAMP1, STOM, MDK, ARG2, ASRGL1, SYBU, AGPAT5, ANK2, TXN, CCNG1, CFD, PSAT1, CFB, ACSL4, STEAP1, TJP2, TRIM14, ZCCHC24, MAOA,
PKIA, SERPINA3, MMP3, PDE1A, SERPINF1, BIRC3, HSPA1A, IQCK, CST6, CAV2, LHFPL6, SCGB2A2, IFI6, ACKR1, UCP2, PLCL1, SORD, ADAMTS5, KLK6, ZNF423, HMGA1, SYNE3, SELE, JAM2, RSAD2,
RECK, CD36, NHS, RAD51AP1, TNFSF10, SLC1A1, CRIP1, PRNP, EEF1A2, CAB39, THSD7A, ABCG2, COL21A1, NID1, TFPI2, ROBO1, EPB41L3, CAST, OAS2, SHC1, HERC5, SP110, FZD6, ABCA8, CYP4B1,
ITGB1BP1, SEMA5A, KLK10, RELN, C1orf115, GPRC5B, GRAMD1C, MMRN1, CLIC5, RAI2, PTGER4, ZEB1, KCTD12, ST6GAL1, ADGRF5, OAS1, ATP1A2, BASP1, ANGPT2, CRABP2, RBMS1, PTGER3, SRI, MAB21L2, PCSK5,
UBE2A, SGMS1, MSMB, ATG3, DEGS1, ZC3HAV1, ARMCX2, PBK, THBS4, DDX60, DHRS9, STAT3, UBR7, CXCL1, TMX4, PLTP, MEOX1, HAT1, ECM2, GNAQ, NUDT4, TOB1, LRRFIP1, EFEMP1, RPS6KA2,
CPT1A, FCGBP, MMD, DCN, ATP6V0A4, TRIM22, UCHL1, FA2H, CAMK2N1, FKBP4, PBX3, TCN1, ANXA4, ARNT2, MT1M, PRRG1, SH3BP4, MUC16, DDX3X, SSPN, TNFRSF10B, CARMIL1, MFAP4, SST, TPPP3

Decreased expression (250):
MAP7, CHI3L1, AUTS2, DNAJA3, MMP9, HBD, SIRT3, ALDH3A2, LSP1, ENC1, LEF1, NPIPB3, PGGHG, ATP8B1, PHACTR2, ZNF160, ZNF721, CXCL13, RRBP1, SFTPD, PAN2, GUSBP3, MMP12, TPM4, SFTPC,
TMEM158, PRR11, CSK, EFNB2, CYBB, MAGED1, CHIT1, CACNA2D2, TRMT2B, PAX6, NCOA3, CST7, ZNF264, ZNF91, POU2AF1, ATP2A3, BTK, ITGA8, MFGE8, IGSF6, P3H2, MS4A1, HERPUD1, CD8A, FASTK,
SLC47A1, IKBKE, KDM5D, TSPAN5, PTK2B, G6PD, NDEL1, XYLT1, TSPAN13, CD300A, CLASRP, APOC1, AMIGO2, ZNF692, IL2RB, ITGBL1, FOSL1, CTSZ, DIP2A, COQ8A, ZNF611, NPR3, TNFRSF17, HSPB1, SNRPB,
SLC26A2, BCL11A, S100A8, TCL1A, CNPY3, ATP7A, TSPOAP1, HAUS2, GOLGA2, CTSS, ZNF587, IFNAR1, PSMF1, MZB1, CLEC7A, CPA3, ZNF665, PDIA3, ZNF652, CGA, U2AF1, EIF1AY, SFTPA2, PYCR1, IRAG2,
PON3, ITGAE, GTF2H3, ZNF117, CERT1, DUSP2, FBXW12, CTSB, CLEC5A, RHOBTB3, FAM30A, SEL1L3, PRF1, AURKB, PILRB, RABGAP1L, RGS1, CEMIP, RXRA, CD48, CYP1A2, ADM, ECHDC2, MYO7A, PGAM1,
CEACAM5, EPHA4, GZMB, PTPRCAP, RAB20, VPREB3, MPHOSPH8, CD2, LRRC37A3, ERP29, AARS1, STX8, ZBTB38, NDNF, PPID, CDK5RAP3, LGALS2, JCHAIN, TARP, CCR5, YME1L1, PIN1, CORO1A, PCSK1, TLE4,
METRN, ENTPD6, CDC34, IL7R, GNAO1, FAM193B, ENO2, DNTT, H1-0, LST1, SRRM2, GSAP, FCMR, SLC7A5, LMNB2, CD84, TLE5, PDGFC, CYP27A1, ABHD17A, DVL1, KCNE4, HBB, GALNT1, IL2RG,
GZMK, DENND4B, SLC37A4, KLHDC8A, LARS1, RAD23B, PRPSAP2, NOX1, IDO1, LGALS8, ACTB, APMAP, NCKIPSD, NADK, SSBP2, MLPH, SCGN, TBL2, KCNK5, JMJD6, IRF4, GSTO1, WDR41, ZNF136, VIPR1,
FOXA2, RHOH, PCYOX1, PDXK, CPB1, SRPRA, IL18, DSE, MINK1, ABHD18, HOPX, STK38, TLK2, AAMDC, COG2, SMAD7, SNRPN, SLC17A3, ZNF430, NFAT5, ZNF768, PACSIN2, TAGLN, TRH, SORT1,
ALOX12, CD33, RIC8A, SNX5, CXCL9, DSC2, SLC27A3, CBFA2T3, MEA1, GATA6, CD3D, CCNB1IP1, ALAS2, CRTAM, CHGB, BTN3A1, TBL1X, NRIP3, NDRG3, CD37, DSTN, RBM14, MICAL2, AIF1, HDAC6

Set: FOXM1
forkhead box M1. The protein encoded by this gene is a transcriptional activator involved in cell proliferation. The encoded protein is phosphorylated in M phase and regulates the expression of several cell cycle genes, such as cyclin B1 and cyclin D1. Several transcript variants encoding different isoforms have been found for this gene. [provided by RefSeq, Jul 2011] (NCBI Entrez Gene Database, 2305)
Link: https://ncbi.nlm.nih.gov/gene/2305
